Gene set: CLK1 knockdown 96h A375
Species: Homo sapiens
Database: Enrichr library L1000 Kinase and GPCR Perturbations
Set type: genes differentially expressed after knockdown, knockout, mutation or overexpression of the named gene
Resource: https://clue.io/

Up-regulated or higher (300):
AAGAB ABCG5 ABI2 ACTN2 ADAM30 ADAMTS20 ADCY7 ADCYAP1R1 ADPRH ADRB1 AGAP2 AGFG2 ALOX15B ALPP ANGEL1 ANKRD7 ANXA2P1 AOC2 APBB3 APC2 ARHGEF4 ATXN2 BAZ2A BIRC3 BORCS6
BRAP BTRC C10orf88 C14ORF56 C16orf95 C21orf91 C22orf31 CACNB1 CCDC86 CCHCR1 CCL13 CCNA1 CCPG1 CDK4 CDKL1 CELF1 CFAP43 CIDEA CLDN11 COLQ COX5A CSK CT55 CTNNA1 CTPS2
CUEDC1 CYP11B2 CYP2A6 DALRD3 DARS1 DCAKD DENR DESI1 DHRS7 DMRT1 DMWD DNAAF8 DNAH3 DNAH6 DNAJC24 DOCK3 DOCK6 DOK1 DOT1L DRC4 DYNC1I2 DYNC2I1 EAPP EFCAB6 EGLN2
EIF3E EPCAM ERCC1 FAM32A FAM50B FANCA FBXL14 FGF21 FKBP14 FNBP4 FOXH1 FUBP3 GABRB2 GABRR1 GABRR2 GAD2 GAST GCM2 GFPT1 GGA1 GID4 GLMN GLRA2 GLUD2 GNB5
GNL3LP1 GPN2 GPR37L1 GPR85 GRIN1 GRK6 GTF2F1 GTF3C5 GUCA1B GUCY1A2 H2AC13 HCG26 HOXB3 HOXC8 HRH3 HTR1A IFNA6 IGKV1D-8 IGKV4-1 ING3 INO80D IRX4 IVD KCNMB3 KCNV2
KDM5A KHDC4 KIR2DL4 KIR3DS1 KLF17P1 KLHL27 KRT12 KRT33B KSR1 LAS1L LDB1 LIAS LIMK1 LINC00574 LINC02249 LLGL1 LOC100505870 LOC647070 LOC729164 LOC79999 LOC80054 LRCH1 LRP5L LRRC14 LSM7
MAGIX MAP3K20 MAPK4 MAPRE3 MCAT MCC MDN1 MED25 MEF2D METTL5 MIP MNAT1 MRPL41 MTMR7 MYBBP1A MZF1 NBR1 NCDN NCLN NEURL1 NGRN NOTCH1 NPDC1 NSD1 NSUN6
NUBPL NUDT6 NUFIP1 NUP43 OGFRL1 OR7C1 PABPC4 PAIP2B PALLD PAX1 PCDHA5 PELP1 PEX1 PHACTR4 PHF7 PIAS2 PIK3R3 PIK3R4 PKD2L2 PLCH2 PMS2P3 POM121L2 PPFIA2 PPP4R4 PRKAG2
PRKAR1A PRM1 PRMT2IP PRO2964 PTCH2 PTGER1 PYGL RAB3IL1 RABEPK RAD9A RALB RAP1GDS1 RFX3 RGS14 RGS6 RIOK2 RPAIN RPL23AP53 RPL23AP7 RPL38 RPL39L RPLP2 RPS24 RRH SCIN
SCMH1 SCN2B SEC31B SEC63 SERHL2 SERPINI1 SH2B1 SLC16A1 SLC22A7 SLC25A14 SLC4A5 SNRNP200 SNRNP70 SNX1 SPEF1 SPG21 SRRT SSBP1 ST8SIA2 STAC STK25 SYT12 TAS2R3 TASL TBX1
TBX6 TCL1B TEC TECPR2 TEX13B TEX41 THPO THTPA TMEM187 TMEM209 TMEM74B TMPRSS6 TNPO2 TNPO3 TP53BP2 TPTE TRANK1 TREX1 TRIM17 TRIM5 TRIM66 TSLIG2 TXNDC15 TXNIP UBXN1
ULK4 UPF2 USPL1 VN1R1 VPS53 WBP4 WDR41 WRAP53 WSCD2 XYLB ZCWPW1 ZIC4 ZNF282 ZNF324 ZNF391 ZNF419 ZNF446 ZNF451 ZNF667 ZNF674 ZNF696 ZNF768 ZNF79 ZNHIT6 ZXDB

Down-regulated or lower (300):
CYP17A1, CSF2RA, LILRA1, NUCB2, CYP3A43, PPP2R5A, ZNF41, ACSL6, CALD1, OR12D3, GP5, GNRH1, FCGR1A, ITSN1, MIR622, TACR3, TUBB7P, DYRK2, CD160, GLE1, STAG3L4, ZBED5, OTULINL, TOP3A, GRIK3,
KCTD3, RPRM, SH3GL1, ASTE1, PSMB8, MTSS1, SCARB1, OR1A1, STUB1, MLF2, GRK4, CCR3, CMA1, RBM15B, OAS1, BCAM, SNTB2, ARSL, PTH, LDAH, B3GALT1, CBX2, NFATC2IP, MYO19, CLSPN,
CROCCP3, HADHA, HK1, RAD54L2, FKBP15, NPBWR2, EPB42, IFNA21, EPB41L1, CCZ1, RANBP10, MCF2, PMPCB, COL19A1, CRHR2, CRYBA1, CLEC1A, ARSB, TMOD2, SZRD1, TUG1, OR2B2, RPE65, HDGF, ANKLE2,
FLT3LG, TSPAN4, IFNA5, ROM1, ZNF43, PCIF1, OR7E87P, KCNB2, KRTAP9-9, KRT85, OPRM1, POU4F3, TRIM45, APOOL, SLC25A31, RPL21, LOC100131532, RBMY2FP, PBOV1, SNCG, ANK1, ITGB1, FAM13C, SUMO3, CRADD,
NSUN7, NEMP1, PLEKHG6, CAPN10, ITGAE, CLEC2D, DCLRE1C, PAPOLG, SP4, LRAT, TMEM144, PRKCA, GABARAPL2, MCF2L, HCRTR1, OR2J2, N4BP2L1, STX2, DIAPH2-AS1, NR3C1, ANP32CP, MAPK1IP1L, ATF7IP, SCN11A, CNBP,
CREB1, TCHH, PHKA2, ACBD3, COPS5, DNAJC22, CYCS, FAM66D, SYCP2, SHARPIN, SLC19A4P, SRD5A1, GLG1, YJU2, HCP5, ADA2, FMO6P, PTDSS1, HOXD12, TMEM242, FAM186A, TEX13A, LDHAL6B, BPY2, COL13A1,
POU6F2, MTRF1L, ALOX12, SKIL, MCM6, PRKAA1, TTC22, DIAPH3, H4C1, SLC2A1, UCP3, TMBIM4, ZNF671, ADGRV1, MZB1, CBLN1, DNAH2, LILRB5, OSBPL10, PCDH11Y, RBM12B-AS1, PLEKHO1, GRTP1, CSDC2, CORO2A,
MLYCD, MYH15, LINC00837, CACNG2, JPT2, FOXO4, LOC100505650, COX10, CRBN, PF4V1, AIF1, ESRRG, SPRYD7, KCND1, HLCS, STX6, ING4, IFNA16, HLA-DQB1, GRK2, CYP21A2, ABCC6, DAB2, PTPRN, CKAP4,
STAG1, MRTFA, TUBA8, IHH, ZIC3, LRRTM4, NIN, NLGN1, ABCG4, KLHL11, SCARF1, MARCO, ILKAP, S100A5, GFM1, FAM163A, KRTAP2-4, EPB41, ZNF33B, TRIM10, NEU3, BTBD18, CYP2C19, FKTN, ADAM10,
MSX2, CPN2, RFPL1, HSD3B2, CAV3, PRSS22, CELA3B, VSNL1, TRPM3, ZNF214, FAM168A, LIPG, ACTL6B, PRR14, EPHA7, FAABTP, APPBP2, P2RY6, NOL4, STK38L, ATP8B3, ZNF197, MAP3K9, OR3A2, HEG1,
OLR1, NUP210, PCDHGA11, GNAS, TRPC6, FOXL1, DAZL, ARHGEF10L, KLF3, TLL1, ALG12, C11orf58, MCF2L2, TLX3, HTR1D, ANKRD49, ADCY10, ZNF257, OTOR, H4C6, FOXN3-AS2, SMYD2, KLHL20, EHD1, ATP2B3,
ZBTB14, FOXJ3, GMIP, TRIM3, ZNF780B, C9orf78, PDE12, NR2C1, KRT83, ZER1, CHRNB3, WHR1, ADCY2, HRK, TIMM10B, KRTAP5-9, STAU2, HTR4, GFI1B, SOX14, CDH20, MBD2, BMP15, TP53AIP1, CAMTA1
